Organism: Homo sapiens
Source: Enrichr library LINCS L1000 Chem Pert
Set type: genes differentially expressed after treatment with a drug or compound
Resource: https://clue.io/

Up-regulated or higher (62):
PRCP, ITGA6, KCNJ12, PDLIM4, ARID5B, CCKBR, ATXN2L, EDEM3, IFI44L, ELAVL2, ARHGAP33, COPZ2, CCDC59, ENC1, TCERG1, AQP1, KAZN, TMT1A, XBP1, PAGR1, LDAH, LAMB4, ATP1A1, OPRM1, IL16,
FUBP1, DERA, ADRA1A, CHMP4A, APOE, SLC26A1, UBE2C, AP2S1, BZW1, KCND3, FN1, CFH, DDB2, L1CAM, ANXA11, ANKRA2, ARL4A, ITGB5, MTERF3, HUNK, ARMC1, LOX, DCSTAMP, C11orf71, NR0B1,
ITGA5, UBQLN2, CCDC177, GNL3L, UGCG, BNIP3L, NR0B2, CLN8, DHRS7, ARHGAP12, AKR1C3, CFLAR

Down-regulated or lower (38):
LSR, ADCY2, PIP4K2B, CREB1, IL4R, CHD9, RPN1, HROB, SLITRK2, ATP2C1, COQ8A, NGRN, BHMT, ATP5MJ, NPRL2, DIAPH1, CYP2D6, GRIN1, STAT5B, CDHR1, PHKG2, DEFB1, CHRNG, AHSP, CLXN,
EIF2B3, PDHX, CPSF1, GABRR2, POP4, ADM, POU2F1, CENPE, LINC01558, EBP, ETFB, ARHGAP25, ATP6V0C

Gene list: CPC006 A375 6H-BRD-A36630025-0.35
